antazoline
Homo sapiens, Harmonizome dataset LINCS L1000 CMAP Chemical Perturbation Consensus Signatures

Set type: small molecule perturbation
Association: gene-small molecule associations by differential expression of gene following small molecule perturbation
Measurement: gene expression by L1000 assay

Increased expression (13):
- PAK1 (p21 (RAC1) activated kinase 1)
- TBC1D8 (TBC1 domain family member 8)
- TBC1D22B (TBC1 domain family member 22B)
- GNL2 (G protein nucleolar 2)
- TAF13 (TATA-box binding protein associated factor 13)
- ZNF208 (zinc finger protein 208)
- CHST1 (carbohydrate sulfotransferase 1)
- VASH2 (vasohibin 2)
- RPL12 (ribosomal protein L12)
- AMPD1 (adenosine monophosphate deaminase 1)
- SAP18 (Sin3A associated protein 18)
- SMIM14 (small integral membrane protein 14)
- ATP2A2 (ATPase sarcoplasmic/endoplasmic reticulum Ca2+ transporting 2)

Decreased expression (4):
IARS2 CYP27A1 HAUS5 GSK3A
